Organism: Homo sapiens
Source: Enrichr library LINCS L1000 Chem Pert
Set type: genes differentially expressed after treatment with a drug or compound
Resource: https://clue.io/

Up-regulated or higher (42):
- PLEKHH3 (pleckstrin homology, MyTH4 and FERM domain containing H3)
- COMMD8 (COMM domain containing 8)
- PRPF18 (pre-mRNA processing factor 18)
- IL16 (interleukin 16)
- KCND3 (potassium voltage-gated channel subfamily D member 3)
- TGM1 (transglutaminase 1)
- PPFIBP2 (PPFIB scaffold protein 2)
- IDH3A (isocitrate dehydrogenase (NAD(+)) 3 catalytic subunit alpha)
- ZNF407 (zinc finger protein 407)
- INPP5B (inositol polyphosphate-5-phosphatase B)
- DTNA (dystrobrevin alpha)
- KCNK15 (potassium two pore domain channel subfamily K member 15)
- PIP4K2A (phosphatidylinositol-5-phosphate 4-kinase type 2 alpha)
- HUS1 (HUS1 checkpoint clamp component)
- HEMK1 (HemK methyltransferase 1, mitochondrial release factors N(5)-glutamine)
- ARID4B (AT-rich interaction domain 4B)
- ABI2 (abl interactor 2)
- ZWILCH (zwilch kinetochore protein)
- PPIA (peptidylprolyl isomerase A)
- DUSP7 (dual specificity phosphatase 7)
- NPY (neuropeptide Y)
- CLOCK (clock circadian regulator)
- HAVCR1 (hepatitis A virus cellular receptor 1)
- KBTBD2 (kelch repeat and BTB domain containing 2)
- P2RY2 (purinergic receptor P2Y2)
- LOC100508797
- CEBPZ (CCAAT enhancer binding protein zeta)
- LAMP2 (lysosome associated membrane protein 2)
- HTR2C (5-hydroxytryptamine receptor 2C)
- P2RY14 (purinergic receptor P2Y14)
- ATXN1 (ataxin 1)
- TCF7 (transcription factor 7)
- NRIP2 (nuclear receptor interacting protein 2)
- PGGT1B (protein geranylgeranyltransferase type I subunit beta)
- DTX2 (deltex E3 ubiquitin ligase 2)
- NPHS2 (NPHS2 stomatin family member, podocin)
- MDN1 (midasin AAA ATPase 1)
- NRIP3 (nuclear receptor interacting protein 3)
- LHCGR (luteinizing hormone/choriogonadotropin receptor)
- CCR9 (C-C motif chemokine receptor 9)
- RACGAP1 (Rac GTPase activating protein 1)
- NPHS1 (NPHS1 adhesion molecule, nephrin)

Down-regulated or lower (12):
- SPAG7 (sperm associated antigen 7)
- IGF2R (insulin like growth factor 2 receptor)
- ARHGAP35 (Rho GTPase activating protein 35)
- BABAM2 (BRISC and BRCA1 A complex member 2)
- GOSR1 (golgi SNAP receptor complex member 1)
- CLTA (clathrin light chain A)
- HDLBP (high density lipoprotein binding protein)
- ATP2C1 (ATPase secretory pathway Ca2+ transporting 1)
- STK10 (serine/threonine kinase 10)
- ASMT (acetylserotonin O-methyltransferase)
- CIZ1 (CDKN1A interacting zinc finger protein 1)
- CALCRL (calcitonin receptor like receptor)

Gene list: CPC020 MCF7 24H-BRD-K45542213-10.0
